CPC006 MDST8 6H-narciclasine-10.0
Homo sapiens, Enrichr library LINCS L1000 Chem Pert

Set type: genes differentially expressed after treatment with a drug or compound
Resource: https://clue.io/

Up-regulated or higher (185):
AASS, ABCA5, ABCA6, ABLIM1, ACKR4, ACTL8, ADAM11, ADCYAP1, ADIPOR1, ADRA2A, ADRA2B, ADSL, AGK, AGO2, AK2, AKR1B1, AMDHD2, ANGPT2, ANKRD17, AP2S1, APMAP, APOC1, APOOL, AQP1, ARHGAP28,
ARHGAP33, ARHGAP35, ARID5B, ARSD, ASAP2, ASPA, ATF1, ATP11A, ATP1A1, ATP2B3, ATP2C1, ATP6V1C1, ATPAF2, ATXN10, ATXN2L, B4GALT4, B9D2, BAMBI, BAP1, BCLAF1, C11orf71, C6orf62, CA14, CACNG4, CACNG5,
CALU, CAPN10, CARMIL1, CASP6, CBX3, CCDC59, CCHCR1, CCL25, CCND2, CD244, CD28, CD44, CD47, CDC20, CDC25B, CEBPD, CENPF, CEP104, CEP164, CEP72, CETN1, CFH, CHD8, CLDN7, CLN8,
CMC2, COL1A1, COPZ2, CRBN, CST8, CXCR3, DCAF11, DCHS2, DCT, DEFB1, DHRS7, DKK3, DOK4, DUSP10, DUSP5, DYNC1LI1, EDA, EGF, EI24, EIF4E, EIF4EBP2, ELF5, EMC7, EN1, EPB41L2,
EPB41L3, EZH2, FAIM, FAM174C, FBXL12, FDFT1, FGF5, FOXF1, FZD3, G3BP1, GCAT, GET1, GGA2, GPR107, GPR137, GREM2, GTF2H2B, GUCY1B1, GUF1, GYPA, HCFC2, HDAC6, HIC2, HIGD1B, HIGD2A,
HNF4G, HNRNPA3, HNRNPAB, HNRNPH3, HOMER2, HSPB1, HTR5A, IL13RA1, IQGAP1, ITGB5, IVNS1ABP, JPT2, JUN, KCNK5, KIF2C, KIF5C, KLHL9, LAMA2, LAP3, LOXL3, LRPAP1, LSM14A, MAP3K7, MPC2, MYOZ2,
NABP1, NOP14-AS1, NOS3, NOX4, ODR4, OR2B2, P4HA2, PAN2, PAX8, PKP3, POLR1C, PRCP, PSIP1, PWP1, QKI, RAC2, RAD50, RBM6, REG1CP, REX1BD, RHOV, SLC35A1, SMAD3, SMNDC1, SPACA9,
SYK, TAF1A, TM4SF1, TMEM97, TSKU, UBE2C, UBQLN2, UGCG, UTP14A, VWA7

Down-regulated or lower (90):
- AHCYL2 (adenosylhomocysteinase like 2)
- CLEC1B (C-type lectin domain family 1 member B)
- GABRR2 (gamma-aminobutyric acid type A receptor subunit rho2)
- ACAA1 (acetyl-CoA acyltransferase 1)
- RPL39L (ribosomal protein L39 like)
- ATP5MG (ATP synthase membrane subunit g)
- ALDOA (aldolase, fructose-bisphosphate A)
- PTPRC (protein tyrosine phosphatase receptor type C)
- LOC1720
- ATRN (attractin)
- COL18A1 (collagen type XVIII alpha 1 chain)
- DKK3 (dickkopf Wnt signaling pathway inhibitor 3)
- ABL1 (ABL proto-oncogene 1, non-receptor tyrosine kinase)
- HRH3 (histamine receptor H3)
- SLC38A6 (solute carrier family 38 member 6)
- CLEC2B (C-type lectin domain family 2 member B)
- OR10J1 (olfactory receptor family 10 subfamily J member 1)
- FZD9 (frizzled class receptor 9)
- DPF2 (double PHD fingers 2)
- ALDH9A1 (aldehyde dehydrogenase 9 family member A1)
- HNF4A (hepatocyte nuclear factor 4 alpha)
- ELAVL4 (ELAV like RNA binding protein 4)
- CNTNAP1 (contactin associated protein 1)
- TMEM258 (transmembrane protein 258)
- COPS2 (COP9 signalosome subunit 2)
- COPB2 (coat protein complex I subunit beta 2)
- PDE4DIP (phosphodiesterase 4D interacting protein)
- PLEKHH3 (pleckstrin homology, MyTH4 and FERM domain containing H3)
- ESRRA (estrogen related receptor alpha)
- IFNA14 (interferon alpha 14)
- CALCRL (calcitonin receptor like receptor)
- DBR1 (debranching RNA lariats 1)
- CDC16 (cell division cycle 16)
- CASQ2 (calsequestrin 2)
- CACYBP (calcyclin binding protein)
- RBM15B (RNA binding motif protein 15B)
- CRISP3 (cysteine rich secretory protein 3)
- AMZ2 (archaelysin family metallopeptidase 2)
- CCL18 (C-C motif chemokine ligand 18)
- CEP97 (centrosomal protein 97)
- AGGF1 (angiogenic factor with G-patch and FHA domains 1)
- ANK1 (ankyrin 1)
- SRC (SRC proto-oncogene, non-receptor tyrosine kinase)
- MELK (maternal embryonic leucine zipper kinase)
- FBXL6 (F-box and leucine rich repeat protein 6)
- CSF2RA (colony stimulating factor 2 receptor subunit alpha)
- CR2 (complement C3d receptor 2)
- CRK (CRK proto-oncogene, adaptor protein)
- CRY2 (cryptochrome circadian regulator 2)
- HFE (homeostatic iron regulator)
- SERPINB3 (serpin family B member 3)
- CENPC (centromere protein C)
- FBXO38 (F-box protein 38)
- GFPT1 (glutamine--fructose-6-phosphate transaminase 1)
- ASB8 (ankyrin repeat and SOCS box containing 8)
- HSPH1 (heat shock protein family H (Hsp110) member 1)
- JMJD7 (jumonji domain containing 7)
- CTSE (cathepsin E)
- ERC2 (ELKS/RAB6-interacting/CAST family member 2)
- EID1 (EP300 interacting inhibitor of differentiation 1)
- NGRN (neugrin, neurite outgrowth associated)
- ADAM17 (ADAM metallopeptidase domain 17)
- CRYBB1 (crystallin beta B1)
- MROH9 (maestro heat like repeat family member 9)
- AJAP1 (adherens junctions associated protein 1)
- CWH43 (cell wall biogenesis 43 C-terminal homolog)
- INO80B (INO80 complex subunit B)
- RFX5 (regulatory factor X5)
- BRCA2 (BRCA2 DNA repair associated)
- DUSP26 (dual specificity phosphatase 26)
- B3GALT1 (beta-1,3-galactosyltransferase 1)
- NRG1 (neuregulin 1)
- SQLE (squalene epoxidase)
- FH (fumarate hydratase)
- DCHS1 (dachsous cadherin-related 1)
- G6PC2 (glucose-6-phosphatase catalytic subunit 2)
- DHRS2 (dehydrogenase/reductase 2)
- PLXNB1 (plexin B1)
- ZNF586 (zinc finger protein 586)
- AP1S1 (adaptor related protein complex 1 subunit sigma 1)
- ATP8B2 (ATPase phospholipid transporting 8B2)
- CACNA1I (calcium voltage-gated channel subunit alpha1 I)
- CASP3 (caspase 3)
- CHRNG (cholinergic receptor nicotinic gamma subunit)
- NRTN (neurturin)
- CRTC3 (CREB regulated transcription coactivator 3)
- EML3 (EMAP like 3)
- AP1S2 (adaptor related protein complex 1 subunit sigma 2)
- CST1 (cystatin SN)
- ADAM28 (ADAM metallopeptidase domain 28)
